Organism: Homo sapiens
Source: Enrichr library LINCS L1000 Chem Pert
Set type: genes differentially expressed after treatment with a drug or compound
Resource: https://clue.io/

Up-regulated or higher (120):
ACAA2, ADAMTS8, ADD3, ADH5, ADRA1A, ADRA2A, AGER, ANGPT2, APBA1, APOA1, ARIH1, ASB4, ASRGL1, AXL, BRD3OS, BTG1, C1orf35, C5, CACNA1G, CAPRIN1, CCL25, CCND2, CD4, CDC45, CEP68,
CEP76, CLCNKB, CLU, COL4A3, COPZ1, CYP2R1, DAP, DICER1, DNAJC24, DOCK6, DR1, DTNA, DVL1, DZIP1, EDA, EI24, ENSA, ENTREP3, EPS15, ETV2, FAM149B1, FERMT2, FOXC2, GNAT1, GRIK1,
GRK6, GYG2, GZMA, HAVCR1, HAX1, HBB, HNF4G, HNRNPA3, HOMER2, HSP90B1, HSPH1, HUS1, IFT81, IGFBP1, IL16, INVS, ITGA5, ITGA6, ITGB1BP1, ITGB5, KATNA1, KIAA0509, MAP2K2, MEIS3P1, MELK,
MIA2, MTMR7, MYO1F, NBR1, NCR3, NREP, ODR4, P4HA2, PDPK1, PDS5A, POLD4, POLR1HASP, POU5F1P4, PRPSAP2, PTK2B, PWP1, RNF34, SYK, TBC1D1, TGFB2, TOX4, WNT7A, WSB2, XK, ZNF10,
ZNF586, ZNF589, ZNF783, ZNF787, ZNF79, ZNF839, ZNF84, ZNF93, ZNHIT1, ZNHIT2, ZNHIT3, ZNHIT6, ZNRF4, ZP2, ZPBP, ZRSR2, ZSCAN12, ZSCAN16, ZYX, ZZEF1

Down-regulated or lower (62):
- AFF3 (ALF transcription elongation factor 3)
- AHNAK (AHNAK nucleoprotein)
- AJAP1 (adherens junctions associated protein 1)
- AMZ2 (archaelysin family metallopeptidase 2)
- APOC4 (apolipoprotein C4)
- ASGR2 (asialoglycoprotein receptor 2)
- BCAT1 (branched chain amino acid transaminase 1)
- BNC2 (basonuclin zinc finger protein 2)
- BRCA2 (BRCA2 DNA repair associated)
- BRD4 (bromodomain containing 4)
- CARTPT (CART prepropeptide)
- CBX8 (chromobox 8)
- CCDC33 (coiled-coil domain containing 33)
- CCDC40 (coiled-coil domain 40 molecular ruler complex subunit)
- CDH4 (cadherin 4)
- CDK16 (cyclin dependent kinase 16)
- CHMP6 (charged multivesicular body protein 6)
- COLGALT2 (collagen beta(1-O)galactosyltransferase 2)
- COPB2 (coat protein complex I subunit beta 2)
- CTNNA1 (catenin alpha 1)
- DCP1A (decapping mRNA 1A)
- DHRS12 (dehydrogenase/reductase 12)
- DNAH6 (dynein axonemal heavy chain 6)
- DNAJB1 (DnaJ heat shock protein family (Hsp40) member B1)
- DSC3 (desmocollin 3)
- DTNB (dystrobrevin beta)
- EGOT (eosinophil granule ontogeny transcript)
- EPHX2 (epoxide hydrolase 2)
- ETHE1 (ETHE1 persulfide dioxygenase)
- G6PC2 (glucose-6-phosphatase catalytic subunit 2)
- GATA2 (GATA binding protein 2)
- GPD2 (glycerol-3-phosphate dehydrogenase 2)
- GTSE1 (G2 and S-phase expressed 1)
- HBS1L (HBS1 like translational GTPase)
- HEBP1 (heme binding protein 1)
- HEG1 (heart development protein with EGF like domains 1)
- HLTF (helicase like transcription factor)
- HNF4A (hepatocyte nuclear factor 4 alpha)
- HNRNPF (heterogeneous nuclear ribonucleoprotein F)
- HOXB8 (homeobox B8)
- IQGAP1 (IQ motif containing GTPase activating protein 1)
- JMJD6 (jumonji domain containing 6, arginine demethylase and lysine hydroxylase)
- KRT5 (keratin 5)
- LINC00115 (long independently transcribed non-coding RNA 115)
- LOC100287483
- MRPL12 (mitochondrial ribosomal protein L12)
- MYDGF (myeloid derived growth factor)
- NUDT7 (nudix hydrolase 7)
- PEX1 (peroxisomal biogenesis factor 1)
- PLEKHH3 (pleckstrin homology, MyTH4 and FERM domain containing H3)
- PTPN6 (protein tyrosine phosphatase non-receptor type 6)
- RAB21 (RAB21, member RAS oncogene family)
- RAP2A (RAP2A, member of RAS oncogene family)
- SLC38A6 (solute carrier family 38 member 6)
- SMYD3 (SET and MYND domain containing 3)
- SPAG7 (sperm associated antigen 7)
- SYNGR3 (synaptogyrin 3)
- SYPL1 (synaptophysin like 1)
- SZRD1 (SUZ RNA binding domain containing 1)
- ZNF821 (zinc finger protein 821)
- ZNF83 (zinc finger protein 83)
- ZNF862 (zinc finger protein 862)

Set: CPC006 NCIH1836 6H-curcumin-48.0
